Set: LJP005 MCF10A 24H-PF-477736-0.37
Species: Homo sapiens
Database: Enrichr library LINCS L1000 Chem Pert
Set type: genes differentially expressed after treatment with a drug or compound
Resource: https://clue.io/

Up-regulated or higher (57):
- ARMCX2 (armadillo repeat containing X-linked 2)
- ASNS (asparagine synthetase (glutamine-hydrolyzing))
- ATF3 (activating transcription factor 3)
- BST2 (bone marrow stromal cell antigen 2)
- CD99 (CD99 molecule (Xg blood group))
- CDKN1A (cyclin dependent kinase inhibitor 1A)
- CFB (complement factor B)
- CHI3L1 (chitinase 3 like 1)
- CRABP2 (cellular retinoic acid binding protein 2)
- CXCL8 (C-X-C motif chemokine ligand 8)
- DAAM2 (dishevelled associated activator of morphogenesis 2)
- DDB2 (damage specific DNA binding protein 2)
- DSE (dermatan sulfate epimerase)
- EGR2 (early growth response 2)
- FDXR (ferredoxin reductase)
- FOLR1 (folate receptor alpha)
- GDF15 (growth differentiation factor 15)
- GGH (gamma-glutamyl hydrolase)
- GLRX (glutaredoxin)
- GPC4 (glypican 4)
- H2AC6 (H2A clustered histone 6)
- H2BC12 (H2B clustered histone 12)
- H2BC12L (H2B clustered histone 12 like)
- H2BC5 (H2B clustered histone 5)
- IFI16 (interferon gamma inducible protein 16)
- IFITM1 (interferon induced transmembrane protein 1)
- IRF7 (interferon regulatory factor 7)
- KRT17 (keratin 17)
- KRT23 (keratin 23)
- LEF1 (lymphoid enhancer binding factor 1)
- LGR5 (leucine rich repeat containing G protein-coupled receptor 5)
- MSLN (mesothelin)
- NUPR1 (nuclear protein 1, transcriptional regulator)
- OAS1 (2'-5'-oligoadenylate synthetase 1)
- ORAI3 (ORAI calcium release-activated calcium modulator 3)
- PCK2 (phosphoenolpyruvate carboxykinase 2, mitochondrial)
- PHGDH (phosphoglycerate dehydrogenase)
- PLAGL1 (PLAG1 like zinc finger 1)
- PRAF2 (PRA1 domain family member 2)
- PSAT1 (phosphoserine aminotransferase 1)
- RABAC1 (Rab acceptor 1)
- RGS2 (regulator of G protein signaling 2)
- RPS27L (ribosomal protein S27 like)
- S100A11 (S100 calcium binding protein A11)
- SELENBP1 (selenium binding protein 1)
- SELENOP (selenoprotein P)
- SERPINA1 (serpin family A member 1)
- SHMT2 (serine hydroxymethyltransferase 2)
- SLC67A1 (solute carrier family 67 member 1)
- SLC7A11 (solute carrier family 7 member 11)
- STC2 (stanniocalcin 2)
- TIGAR (TP53 induced glycolysis regulatory phosphatase)
- TMEM45A (transmembrane protein 45A)
- TPBG (trophoblast glycoprotein)
- TSC22D3 (TSC22 domain family member 3)
- WNT5A (Wnt family member 5A)
- ZMAT3 (zinc finger matrin-type 3)

Down-regulated or lower (55):
- ACSL1 (acyl-CoA synthetase long chain family member 1)
- ACTG2 (actin gamma 2, smooth muscle)
- AKT3 (AKT serine/threonine kinase 3)
- ALDH7A1 (aldehyde dehydrogenase 7 family member A1)
- AMD1 (adenosylmethionine decarboxylase 1)
- ANK3 (ankyrin 3)
- ASPN (asporin)
- BTBD3 (BTB domain containing 3)
- CAV2 (caveolin 2)
- CCNE2 (cyclin E2)
- CD2 (CD2 molecule)
- CDC25B (cell division cycle 25B)
- CDC42 (cell division cycle 42)
- CDH1 (cadherin 1)
- CHGB (chromogranin B)
- COL15A1 (collagen type XV alpha 1 chain)
- CXCL9 (C-X-C motif chemokine ligand 9)
- DES (desmin)
- EREG (epiregulin)
- FHL1 (four and a half LIM domains 1)
- FYB1 (FYN binding protein 1)
- GPD1L (glycerol-3-phosphate dehydrogenase 1 like)
- HSPA2 (heat shock protein family A (Hsp70) member 2)
- ID1 (inhibitor of DNA binding 1)
- IGF1 (insulin like growth factor 1)
- IGFBP4 (insulin like growth factor binding protein 4)
- ITGA6 (integrin subunit alpha 6)
- JAG1 (jagged canonical Notch ligand 1)
- LAMB1 (laminin subunit beta 1)
- LAPTM4B (lysosomal protein transmembrane 4 beta)
- MAOA (monoamine oxidase A)
- MARCKS (myristoylated alanine rich protein kinase C substrate)
- MCM4 (minichromosome maintenance complex component 4)
- MFAP5 (microfibril associated protein 5)
- MTCL1 (microtubule crosslinking factor 1)
- MTUS1 (microtubule associated scaffold protein 1)
- MYH11 (myosin heavy chain 11)
- NEFM (neurofilament medium chain)
- PDLIM3 (PDZ and LIM domain 3)
- PLA2G2A (phospholipase A2 group IIA)
- PLK1 (polo like kinase 1)
- PLN (phospholamban)
- PLPP1 (phospholipid phosphatase 1)
- POLE2 (DNA polymerase epsilon 2, accessory subunit)
- PPA1 (inorganic pyrophosphatase 1)
- RGS17 (regulator of G protein signaling 17)
- SFRP1 (secreted frizzled related protein 1)
- SFRP4 (secreted frizzled related protein 4)
- SMS (spermine synthase)
- SPARCL1 (SPARC like 1)
- SVIL (supervillin)
- SYNCRIP (synaptotagmin binding cytoplasmic RNA interacting protein)
- TACC2 (transforming acidic coiled-coil containing protein 2)
- TMPO (thymopoietin)
- ZNF586 (zinc finger protein 586)
